NVP-BHG712_PANC-1
Homo sapiens, Harmonizome dataset Tahoe Therapeutics Tahoe 100M Perturbation Atlas

NVP-BHG712 perturbation in PANC-1 cell line (Tahoe Therapeutics)

Set type: drug perturbation
Association: gene-drug perturbation associations by differential expression of gene following drug perturbation
Measurement: gene expression by RNA-seq

Increased expression (100):
- VCL (vinculin)
- RPS16 (ribosomal protein S16)
- LOC112694756 (uncharaterized LOC112694756)
- KCNMA1 (potassium calcium-activated channel subfamily M alpha 1)
- VIM (vimentin)
- MCL1 (MCL1 apoptosis regulator, BCL2 family member)
- EGR1 (early growth response 1)
- SERPINE1 (serpin family E member 1)
- HSPA5 (heat shock protein family A (Hsp70) member 5)
- MYO1E (myosin IE)
- THSD4 (thrombospondin type 1 domain containing 4)
- EEF2 (eukaryotic translation elongation factor 2)
- RPL35A (ribosomal protein L35a)
- INTS6 (integrator complex subunit 6)
- TMSB10 (thymosin beta 10)
- RPLP1 (ribosomal protein lateral stalk subunit P1)
- PLEC (plectin)
- EXT1 (exostosin glycosyltransferase 1)
- HMGA2 (high mobility group AT-hook 2)
- ELL2 (elongation factor for RNA polymerase II 2)
- ZSWIM6 (zinc finger SWIM-type containing 6)
- NAV2 (neuron navigator 2)
- SAMD4B (sterile alpha motif domain containing 4B)
- RPS4X (ribosomal protein S4 X-linked)
- AKT2 (AKT serine/threonine kinase 2)
- PLEKHG2 (pleckstrin homology and RhoGEF domain containing G2)
- GNB1 (G protein subunit beta 1)
- RPLP0 (ribosomal protein lateral stalk subunit P0)
- FLNA (filamin A)
- RPL37 (ribosomal protein L37)
- SQSTM1 (sequestosome 1)
- HDAC9 (histone deacetylase 9)
- FBL (fibrillarin rRNA 2'-O-methyltransferase)
- AHNAK (AHNAK nucleoprotein)
- TPM1 (tropomyosin 1)
- JUN (Jun proto-oncogene, AP-1 transcription factor subunit)
- SFTPA2 (surfactant protein A2)
- AKAP12 (A-kinase anchoring protein 12)
- HIVEP3 (HIVEP zinc finger 3)
- RPL23 (ribosomal protein L23)
- RPS24 (ribosomal protein S24)
- PDLIM5 (PDZ and LIM domain 5)
- HDLBP (high density lipoprotein binding protein)
- RAB7A (RAB7A, member RAS oncogene family)
- EIF4H (eukaryotic translation initiation factor 4H)
- CTSD (cathepsin D)
- RPL27A (ribosomal protein L27a)
- NUP98 (nucleoporin 98 and 96 precursor)
- CTNNA1 (catenin alpha 1)
- DDIT3 (DNA damage inducible transcript 3)
- DDIT4 (DNA damage inducible transcript 4)
- FHL2 (four and a half LIM domains 2)
- PRRC2A (proline rich coiled-coil 2A)
- ITGA3 (integrin subunit alpha 3)
- ABTB2 (ankyrin repeat and BTB domain containing 2)
- HUWE1 (HECT, UBA and WWE domain containing E3 ubiquitin protein ligase 1)
- FTH1 (ferritin heavy chain 1)
- CAPZB (capping actin protein of muscle Z-line subunit beta)
- EGFR (epidermal growth factor receptor)
- L1CAM (L1 cell adhesion molecule)
- MYO10 (myosin X)
- RPLP2 (ribosomal protein lateral stalk subunit P2)
- NPAS2 (neuronal PAS domain protein 2)
- CMIP (c-Maf inducing protein)
- RPL34 (ribosomal protein L34)
- SKI (SKI proto-oncogene)
- HSP90AB1 (heat shock protein 90 alpha family class B member 1)
- TMBIM6 (transmembrane BAX inhibitor motif containing 6)
- MTHFD1L (methylenetetrahydrofolate dehydrogenase (NADP+ dependent) 1 like)
- CARS1 (cysteinyl-tRNA synthetase 1)
- MSRB3 (methionine sulfoxide reductase B3)
- GNPDA1 (glucosamine-6-phosphate deaminase 1)
- RPS20 (ribosomal protein S20)
- COL18A1 (collagen type XVIII alpha 1 chain)
- FTL (ferritin light chain)
- MACF1 (microtubule actin crosslinking factor 1)
- HSPG2 (heparan sulfate proteoglycan 2)
- RPS8 (ribosomal protein S8)
- EEF1D (eukaryotic translation elongation factor 1 delta)
- RACK1 (receptor for activated C kinase 1)
- SEPTIN9 (septin 9)
- ACTN1 (actinin alpha 1)
- HSPA8 (heat shock protein family A (Hsp70) member 8)
- TRIP12 (thyroid hormone receptor interactor 12)
- MED29 (mediator complex subunit 29)
- KRT18 (keratin 18)
- SRRM2 (serine/arginine repetitive matrix 2)
- RPS17 (ribosomal protein S17)
- CTBP2 (C-terminal binding protein 2)
- AGO2 (argonaute RISC catalytic component 2)
- SLC9A1 (solute carrier family 9 member A1)
- ANGPTL4 (angiopoietin like 4)
- RSU1 (Ras suppressor protein 1)
- ARIH1 (ariadne RBR E3 ubiquitin protein ligase 1)
- PMEPA1 (prostate transmembrane protein, androgen induced 1)
- ZFAND3 (zinc finger AN1-type containing 3)
- RPS14 (ribosomal protein S14)
- PRDM16 (PR/SET domain 16)
- SLC7A11 (solute carrier family 7 member 11)
- SIK3 (SIK family kinase 3)

Decreased expression (100):
ZNF292, TBC1D8, CD44, ERRFI1, UACA, TXNRD1, ANLN, CENPF, ITGA2, PTMA, DST, CRIM1, SBF2, TOP2A, KTN1, NAP1L1, NPM1, SPAG9, LUC7L3, TAF1D, NUCKS1, ARHGAP29, SPATS2L, MKI67, AP2B1,
ASPH, THOC2, JMJD1C, SDK1, RPS2, ZFP36, RTN4, P4HA1, TPX2, MYBL1, SNX14, OGA, GOLGA4, KMT2A, CDK19, BIRC2, PNISR, PDE3B, SEPTIN7, SMYD3, CKAP5, GLCCI1, ARHGEF12, RBM39, NKTR,
XPO1, CALM2, TMEM41B, DSTN, ATP13A3, IPO7, BMERB1, MATR3, BRWD3, MED13L, KCNQ5, EPB41L2, SHTN1, PDE10A, ARRDC3, TPR, ARL6IP1, AFAP1, EFNA5, ZNF780B, DGKD, SMAD3, IGF2BP3, NAMPT, KMT2E,
NFIA, NIPSNAP2, USP34, ECT2, STAT3, NOP58, ANKRD28, FNDC3B, SEC63, CTDSPL2, R3HDM1, PERP, SCAF11, SREK1, GCNT2, HLTF, WWTR1, ASPM, ELF2, CCNL1, CCDC88A, NFE2L2, ANKIB1, TRA2B, CHD1
